Organism: Mus musculus
Source: Enrichr library RNAseq Automatic GEO Signatures Mouse
Set type: genes differentially expressed between conditions of a GEO RNA-seq study

Up-regulated or higher (249):
Col6a4, Ephx1, Ltbp1, Mns1, Ppp2r5a, Pde6h, Spata31f3, Pde6c, 5830417I10Rik, Arhgap31, Nap1l1, Rpl21, Sned1, Tnfsfm13, Gm4792, 3110070M22Rik, Dctn3, Rpl3, Khdrbs1, H2-K1, Efemp1, Hmga1, Rps18, H2bc4, Fgfbp3,
Hdc, Entpd4, H4c2, Mmp9, Kpna2, Fggy, Emc2, Pdc, Bbs7, Fzd10, Copa, Slco5a1, Ccnd1, Gbp9, Dhrsx, Stx6, Hjurp, Fos, Slc6a13, Acoxl, Ublcp1, Slc26a4, Cldn19, Nab2, Tac2,
Zfp593os, Rec8, Pdxdc1, Atp1a2, Mat2a, Ssbp4, Rdm1, Fancc, Glb1l3, Utrn, Plaat3, Rnps1, Eno1, Anxa1, Ube4b, Mtmr7, Hmgn2, Capstert, Nrcam, Dnmbp, Fabp5, 4833420G17Rik, Penk, Olfml2a, Peli2,
Cep112, Nup35, Arhgap10, Slc5a8, Rpl34, Shisa2, Agtrap, Psmb5, Cnn3, Aldh1a1, Erap1, Slc24a2, Fbln1, Tmsb15b1, Knl1, Rnaset2b, Pcdh20, Padi2, H2bc3, Hspa8, Pcdhga3, Rps7, Gapdh, Apoe, Pla2g2f,
Cul3, Pofut1, Rps15a, Srp54a, Phgdh, Nbl1, Vcan, Oasl2, Gpx3, Smim8, Ccl21d, Nudt19, Krabd5, Zdhhc20, Rarres2, Pcp4l1, Fstl1, Rbm45, H2bc11, Sema7a, Pnpla3, Pvr, Rtraf, Dll1, Dusp26,
2610021A01Rik, Fsd1l, Rpgrip1, Zfp933, Gm5859, Mzt1, Samd11, Col4a3, Zbtb35, Rasal2, Aldh1a7, Sec24d, Tmem59l, Etnppl, Frmd3, Zswim6, Myo5a, Capns1, Bst1, Ildr2, Gm14403, Gm10600, Bub1b, Enox1, Eif3j1,
Entpd4b, Plekhh2, Gtpbp1, Lrrc66, Asns, Tyro3, Zfp982, Synm, mt-Atp8, Tdg, Plekhb1, Rps2, Clu, Zfp984, H4c17, Osbpl6, Alg14, Ndufs2, Ckb, Shisa4, Myh10, Pcdhgb6, Gabrr3, Col18a1, Sv2c,
Hamp, Gbp5, Dbi, Eci1, Cldn23, Tnfrsf8, Diaph3, mt-Nd2, Zfp738, F2r, Pttg1, Rab6b, Tma7, Tusc3, mt-Nd4, H2-K2, Il33, Prom1, Sema3e, Spata31f1a, Fbn1, Rps8, H4c3, Thrb, Mapk4,
Abhd14a, AW549877, Tpm3, Klhl23, Zfyve9, Atp6v0c, Odc1, Fscn2, Glp2r, Gm16867, Btaf1, Ide, Ogn, Akap6, Niban1, Mfap1b, mt-Nd3, Rpsa, Rpl29, Ccdc171, Crhbp, Gm3883, Akirin2, Dnah7c, Rplp0,
Zfp36l2, Oxct1, Lrpprc, Lmod1, 4930503L19Rik, Ttll11, mt-Nd5, mt-Cytb, Mcm6, Myo7a, Nat8f4, Ext1, Adpgk, Armc2, Osbpl3, Nwd1, Dnah7b, Zfp458, Rpl15, Acaa1a, H2-D1, Arl6ip1, Optc, Gm15446

Down-regulated or lower (250):
Gm14414, Stk31, Ndufa12-ps, Bspry, Cfap54, Rps23, Zfp658, Gm21092, Gm16439, Cep85, A930018M24Rik, Tcf24, Gm7658, Spc25, Rtkn2, Steap2, Rpl14-ps1, Zfp74, Sema5b, Antxr2, Brd7, Gm8210, Gm6206, Gm6685, Col11a2,
Gm2427, Ccndbp1, H2-T22, Sfxn2, RP24-447D19.3, Slc25a31, Rnaset2a, Pgd, Pdrg1, 3110053B16Rik, Gulo, Vps4a, Npl, Zfp729a, Plppr4, Slc38a1, Tcea1-ps1, Gm7993, Pdzd8, Igfn1, Mttp, RP23-179K7.3, Gm10182, Kpna2rt, Dpysl3,
Gm6969, Ttc34, Cfap91, Col6a1, Gm30191, Zfp949, Gm9625, Rps18-ps3, Grik3, Samd7, Syt9, Dynlt1b, Kcnab3, Sfi1, Rpl15-ps2, Rps2-ps10, H4c1, Scg5, Kdm4a, Gm5898, Gm13231, Srp68, Tcea3, H4c9, Gm3375,
Kcnj10, Bpifc, Serpina3h, Gje1, Hmgn2-ps, Iqgap1, Rpsa-ps10, Gm12663, Tdg-ps2, Agl, Ezh2, Gulp1, Gm4204, BC029214, Rnps1-ps, Gm10709, Dynlt2b, Mrpl48-ps, Rpl3-ps1, Gm8797, Ints13, Hfe, Mlycd, Ahsa2, Tmem233,
Nt5e, Obscn, Armh4, Kansl1l, Gm13394, Ces1a, Gm9936, Vps52, Rps3a2, Brd2, Gm11868, Ush1c, 2610005L07Rik, Pcdha2, Krt18, Mylk, Pcbp4, Lrrc8b, Tgif2-ps2, Gm12892, Hmga1b, Lrrc27, Gm44958, Sox30, Cd44,
Nos3, Apela, BC035947, AI429214, Nadk2, Amd2, Gm8116, Cd200r1, Igsf9, Pik3r1, Creg1, Gm15501, Gm14292, Itgae, Asap3, Edem1, Sag, Stxbp4, Rpl34-ps1, Aadacl4fm5, Cnot8, P2rx5, Gm13410, Serpina3i, Nek10,
Usf2-ps1, Parp2, Gm7666, Glns-ps1, Pde7a, Gm15459, Gm13841, Sema4c, Abhd14b, Eif3j2, Glo1, Tma7-ps, Gm8730, Rps18-ps5, Gm5784, Gm13534, Sgcg, H4c16, Ctc1, Gm4735, Cryz, Glo1-ps, Gm10557, Zfp960, Gm7293,
Slc3a2, Slc38a8, Mfap1a, Gm13328, Idh1, Pih1d1, Gpi-ps, Ermard, Usp13, Fmo2, Tdg-ps, Hdac1-ps, Tmem237, Ctxnd1, Cdc7, Rras2, Gm6483, Plcz1, Bcar3, Prc1, Cerkl, Gm9726, Abcb8, Rpl15-ps6, Gm44245,
Mctp1, Tpm3-rs7, Hdhd3, AAdacl4fm3, Igsf21, Hpgd, Gm6166, Gm7336, Gm5900, Itga4, Gm3650, 6820431F20Rik, Atp6v0c-ps2, Rps18-ps6, Gm14150, Actr3-ps, Lrrk1, Faah, Alad, Pccb, Khnyn, Gm4322, Gabra2, Rps2-ps6, Tm7sf3,
Ppt1, Gm13370, Ptgs2, Gm14038, Eno1b, Gsta4, Nat1, Stard4, Gm10240, Dynlt2a2, Tmem181b-ps, Pls3, Tmem144, Cyp4f13, Rps7-ps3, AC149090.1, Prss41, Wdfy1, Mest, Gm21769, Fndc1, Sgsh, Qpct, Cfap206, H2bc13

Set: 2J Microarray Datasets Genenetwork GSE127942 1
Study: GSE127942
